# IRF8 KO MOUSE GSE24972 CREEDSID GENE 2997

Organism: Mus musculus
Source: Enrichr library TF Perturbations Followed by Expression
Set type: genes differentially expressed after knockdown, knockout, mutation or overexpression of the named gene
Resource: http://www.ncbi.nlm.nih.gov/geo/

Up-regulated or higher (281):
H2ac15, Bloc1s2, Mgst1, Sat1, Etfrf1, Ipo8, Tmem209, Cep55, Ptpn22, Med10, Hmgn5, Ebp, Abhd17b, Nudt15, Mir340, Tceal1, Pcmtd1, Zfp36l2, Msh5, Rnd3, Vamp7, Fut8, Syap1, Micu2, H2bc4,
Sap30, Xist, Snapc5, Snord68, Akt2, Kyat3, Tmx2, Ly96, Txnl4b, Myc, Ccr5, Taco1, Snord33, Cyb5d1, Ifit3, Rap1b, Rgs13, Tmed4, Kpna2, Ube2q2, Dnah8, Yeats4, Triap1, Gcsh, Magohb,
Alg14, Eno1, Oosp2, Capns1, Omd, Pip5k1b, Eid3, Snx4, Wdr12, Tex261, Insl6, Tsc22d3, Sgk3, Arcn1, Ssh2, Pitpnb, Mrps26, Dusp1, Kif20b, Mospd2, Apip, Uba2, Tnfaip8, Dbf4, Gemin6,
Ccdc152, Plgrkt, Dhfr, Apobec1, Nifk, Ifi211, Septin7, Nup88, Snord1b, Adrb2, Hint3, Sirt1, Pdpr, Ak2, Cnot8, Sorl1, Zfp318, Ube2v1, Pus10, Glt8d1, Echdc1, Ddx47, Med6, Smurf2, Rprd1a,
Get3, Anxa1, Irf8, Wbp1, Stard7, Mir186, Tspan5, Sc5d, St6galnac1, Ogfrl1, Jak2, Prelid2, Brcc3, Hhat, Trim23, Mrps25, Taf1a, Cd69, Gprc5b, Atp6v1e1, Cnn3, Dpagt1, Rab9, Ppp1r21, Gpr137b,
Cxcr4, Ephx1, Gsk3a, Fkbp5, Cep43, GIMAP3P, Klhl6, Gpr151, Nubpl, Galnt1, Amz2, Snord49a, Herc4, Gmeb2, Bhlhe41, Tipin, Txndc17, Pdcd4, Cdca7, Gkap1, Polr1b, Ifit1, Fhl3, Cecr2, Gns,
Tmem243, Pik3ip1, Timm21, Hscb, Adipor2, Ubxn7, Api5, Ndufb6, SNORA2C, Psmd7, Exd2, Gdpd3, Tent4a, Hcfc2, Pa2g4, Actr6, Spata6, Ddx28, Snord96a, Cops5, Zcchc9, Srgn, Ahcyl2, Clcn5, Mrpl57,
Eif1ax, Mcee, Tmem106b, Aarsd1, Lclat1, Slc35g2, Pcgf6, Ska2, Mgll, Snora70, H2ac6, Ehd4, Cmc2, Slc30a4, Sycp1, Lilra6, Asf1a, Il4i1, Alg3, Zfp1, Eef1e1, Setbp1, Etfbkmt, Tfcp2, Qtrt2,
Cep57, Slc33a1, Ttl, Mcm4, Mad2l1, Emb, Id2, Ctse, Snord58b, Sesn1, Egln2, Rida, Dennd5b, Qtman, Ergic1, Phpt1, Glod4, Macroh2a2, Rgs2, Sympk, Tsen15, Lyset, Hs3st1, Acaca, Cyp2r1,
Rwdd4a, Gnpda2, Trip4, Abhd12, Serpine2, Alg5, Bcap29, Tars1, Mir599, Cirbp, St6galnac2, Glrx3, Pmpcb, Spata13, Akip1, Atp6v1h, Gmfg, Slc15a2, Cldn20, Gpalpp1, Elmod3, Mcm7, CMAHP, Tfdp2, Glo1,
Ptges3l, Prkce, Slc39a10, Cept1, Psmc1, Tmem167b, Rhoq, Ccdc28a, Ssr2, Mir374b, Lyar, Vcpkmt, Snord82, Asxl1, Entpd1, Dynlt3, Mtcp1, Tpgs2, Snord61, Golim4, Rab18, Ap5m1, Ccnb1ip1, Ubr7, Stard6,
Mfsd1, Gtf2b, Nutf2, Sla, Sepsecs, Mocs2

Down-regulated or lower (177):
Nab1, Stx7, Mfhas1, Bcl9, Yars2, Trim5, GVINP1, Ntan1, Mctp2, Plekha1, Clec12a, Kmo, Alg8, C3ar1, Rnase6, Mpeg1, Cdk6, Mir24-1, Snord35a, Kbtbd7, Sema5a, Plpp3, Rsu1, Mnd1, Abhd2,
C1galt1c1, Tmem256, Ifi209, Inpp4a, Hivep2, Rab11a, Nudt1, Rasgef1b, Slc4a7, Ceacam1, Tbck, Coro2a, Mccc1, Zmat1, Cerkl, Snora20, Parp8, Snora75, Arhgap35, Pop5, Ipcef1, Mmd, Fndc3a, Vps26c, Ocrl,
Spic, Snord42b, S100a11, Tspan32, Ly6e, Acbd5, Pcgf1, Uty, Erlin1, Arl9, Gpr21, Efcab14, Jade3, Mrpl58, Esco1, Lmbrd2, Tet2, Gml, Rnf213, Pgm2, Gbp4, Lyrm4, Il5ra, Chic1, Atl3,
Lacc1, Ackr2, Gtpbp8, Kynu, Hsdl2, Calr, B9d2, Prdx2, Snord52, Snora23, Xkrx, B3galt2, Ift140, Oas2, Kctd4, Mir30e, Mx2, Pik3r3, Mir302a, Pvt1, Adprm, Fbxo48, Mir142, Eps8l1, Ly6k,
Hsd17b12, Gsap, Gtpbp10, Lynx1, Slc1a5, Stk3, Ly6d, Gdpgp1, Rgs10, Lrrk2, Dnajc1, Lcmt2, Mir15b, Hepacam2, Il9r, Atp5if1, Slfn5, Hus1, Snora61, Carmil1, Rtp4, Pfkfb2, Gnpnat1, Stx19, Tmem260,
Trim62, Fkbp2, Osgin2, Sec61a1, Primpol, Samd9l, Ccnyl1, Ift27, Cfap97, Tmem19, Slc35d2, Cst3, Ddx3y, Sidt1, Mzt1, Slc5a3, Arnt, Lgmn, Ptafr, MCTS2P, Mir10a, Stmn1, Ipp, Snora31, Zc3h12c,
Nbas, F9, Mir363, Lilrb4a, Snord15b, As3mt, SNORD103C, Suv39h2, Xrn1, Gapt, Fgf7, Hells, Hsph1, Cacna1e, Kdm5d, Sbsn, Rfesd, Eif2ak2, Mir202, Ifitm3, Amelx, Snord14e, Pdcl, Ubxn2a, Slc25a11,
Magt1, Il18

Study: GSE24972
